Organism: Homo sapiens
Source: Harmonizome dataset Carcinogenome Chemical Perturbation Carcinogenicity Signatures
Set type: small molecule perturbation
Association: gene-small molecule perturbation associations by differential expression of gene following small molecule perturbation
Measurement: gene expression by L1000 assay

Increased expression (13):
ADGRE5, PRKCH, LAGE3, AGR2, ABHD4, SLC1A4, RPP38, SLC25A13, PHKA1, NCOA1, CCT4, ACAA1, MAGEA10

Decreased expression (33):
- DNTTIP2 (deoxynucleotidyltransferase terminal interacting protein 2)
- THAP11 (THAP domain containing 11)
- MAPK13 (mitogen-activated protein kinase 13)
- BASP1 (brain abundant membrane attached signal protein 1)
- CCNB2 (cyclin B2)
- S100A8 (S100 calcium binding protein A8)
- HMG20B (high mobility group 20B)
- S100A6 (S100 calcium binding protein A6)
- VDAC1 (voltage dependent anion channel 1)
- JMJD6 (jumonji domain containing 6, arginine demethylase and lysine hydroxylase)
- BPHL (biphenyl hydrolase like)
- ITFG1 (integrin alpha FG-GAP repeat containing 1)
- GDF15 (growth differentiation factor 15)
- USP3 (ubiquitin specific peptidase 3)
- ZNF34 (zinc finger protein 34)
- OAT (ornithine aminotransferase)
- RGS2 (regulator of G protein signaling 2)
- RNF111 (ring finger protein 111)
- TENT4A (terminal nucleotidyltransferase 4A)
- ARID4B (AT-rich interaction domain 4B)
- CHP2 (calcineurin like EF-hand protein 2)
- LSM5 (LSM5 homolog, U6 small nuclear RNA and mRNA degradation associated)
- SUPV3L1 (Suv3 like RNA helicase)
- ADIRF (adipogenesis regulatory factor)
- TRIB3 (tribbles pseudokinase 3)
- RPAP2 (RNA polymerase II associated protein 2)
- MOSPD3 (motile sperm domain containing 3)
- PARP6 (poly(ADP-ribose) polymerase family member 6)
- POLG2 (DNA polymerase gamma 2, accessory subunit)
- FLCN (folliculin)
- PFKFB3 (6-phosphofructo-2-kinase/fructose-2,6-biphosphatase 3)
- SIAH1 (siah E3 ubiquitin protein ligase 1)
- HMG20A (high mobility group 20A)

Set: CRCGN016_MCF10A.WT.HP_24H:H15
barium chloride dihydrate 11.33 um perturbation at 24 h in MCF10A.WT.HP (Carcinogenome)
